# Genes Up-Regulated In Inferior Olive Of 5 Week Old Atxn1[154Q/2Q] Vs WT GSE122099

Organism: Mus musculus
Source: Enrichr library HDSigDB Mouse 2021
Set type: gene signatures collected for Huntington's disease research
Resource: https://www.hdinhd.org/

Genes (19):
- B2m (beta-2 microglobulin)
- Col1a1 (collagen, type I, alpha 1)
- Col1a2 (collagen, type I, alpha 2)
- Col6a1 (collagen, type VI, alpha 1)
- Dsp (desmoplakin)
- Dynlrb1 (dynein light chain roadblock-type 1)
- Eln (elastin)
- Ifi27l2b (interferon, alpha-inducible protein 27 like 2B)
- Igf2 (insulin-like growth factor 2)
- Igfbp2 (insulin-like growth factor binding protein 2)
- Inmt (indolethylamine N-methyltransferase)
- Lgals3bp (lectin, galactoside-binding, soluble, 3 binding protein)
- Ndufa3 (NADH:ubiquinone oxidoreductase subunit A3)
- Pafah1b3 (platelet-activating factor acetylhydrolase, isoform 1b, subunit 3)
- Pcolce (procollagen C-endopeptidase enhancer protein)
- Ppp1r1b (protein phosphatase 1, regulatory inhibitor subunit 1B)
- Resp18 (regulated endocrine-specific protein 18)
- Trpv4 (transient receptor potential cation channel, subfamily V, member 4)
- Tuba1c (tubulin, alpha 1C)

Study: GSE122099
